# MISP3

Organism: Homo sapiens
Source: CM4AI KOLF21J CRISPRi Gene Perturbation Atlas, Harmonizome

Up-regulated genes (210):
GPR12, TDRD10, TRIM22, ASCL3, ALDH8A1, ENPP3, HIGD2B, GABRR1, UBE2U, DNAAF6, DKK2, SP7, PDCD1, OR2AT4, TRIM31, CASP4, PGA5, KCNA7, CRYGN, NCF4, POC5, RGS8, TEKTL1, BORCS7, CCDC14,
XCL1, AKR1B15, HMGXB3, PCDHB1, FAM9C, EMX2, AKR7A3, CCR4, TMEM275, CD6, POU4F2, METTL17, FABP4, AFF4, PGR, USP22, PTH2, GPR75, NTSR2, CXCL2, SLC22A16, UGT2B11, ERCC3, ADAM2, FAM9A,
LONRF3, ATG10, CC2D2B, IFI6, ADAT3, DMRT2, DLC1, ATP5IF1, SPAG6, KCNE1, OR52K1, GMCL2, C11orf87, COL22A1, PHF24, ZNF566, GRHL3, FBXO5, SCARA5, HNF1A, HTD2, RLN3, PRR19, GPR15LG, MUC1,
PSMA7, RHOJ, COQ10B, IKZF2, C19orf67, PLET1, P2RY2, PRB1, DIRAS2, SLC22A10, USE1, USP38, SOX1, PCGF2, CATSPER1, SLC7A14, PCDHGB3, ZNF624, RHEX, HEPHL1, TMPPE, FCER2, GATA4, ITSN2, CHRNB2,
CFB, SERINC4, RSPH6A, SPAST, PNPLA1, ZNF705D, IL19, PM20D2, RSPO3, DHH, PCDHA11, GLRX3, OR10A3, GPR37L1, OR2L2, PRMT5, HDGFL3, BCL2A1, HEPACAM, TTLL8, SAXO3, HES2, ZNF662, COL6A5, OLFM2,
TBC1D28, PDE6A, NINJ2, DNAJC8, SRD5A2, TNFAIP8, GSTT4, FITM1, SWI5, METRN, ADH5, TECTB, SMIM35, SLC17A8, CALML6, CELA1, IL17B, KCNA6, P2RX3, LAMB3, LRRC26, CCDC27, CTSE, COX8C, SAMD11,
GJA3, CD22, AMY2B, PAX6, VTN, NUTM2D, OR2A1, ZNF394, HBQ1, CCDC87, LGALS4, HLA-DQA1, LAPTM4B, TXNDC16, UBE2F, ACOX2, C1orf146, DCLK3, MS4A7, CAPS, IRF5, MYL6B, PROZ, MROH9, METTL21C,
FAM156B, MAL2, YPEL4, FAM180B, HNRNPK, SPDYE14, SLC28A2, ERMN, DBX2, IL6R, NLRP8, RPF2, JMY, CIROZ, SELE, DEFB124, GHSR, IDI2, TARP, GLIPR1L1, ITGAD, AKR1C2, PCDHGA3, VSX2, CYP4F12,
MGAT2, C8orf48, OR52E4, EPX, EZHIP, FNDC1, FICD, LY6S, LHX5, UTS2
